# Dpn

Organism: Homo sapiens
Source: Enrichr library LINCS L1000 Chem Pert Consensus Sigs
Set type: genes differentially expressed after treatment with a drug or compound
Resource: https://maayanlab.cloud/sigcom-lincs/#/Download

Up-regulated or higher (245):
A2M, ABLIM1, ADGRL2, ADIPOQ, ADIRF, AHNAK, AHNAK2, ALOX5, ANGPTL2, ANXA1, AQP3, ARG2, ARMC8, ARPP19, ASF1A, ASNS, ASRGL1, ASS1, ATP1A2, ATP6V1G1, AVPI1, AZGP1, BAG3, BHLHE41, BMPR1A,
CACNA1A, CADM1, CCDC86, CCNB2, CCR1, CD63, CDCA4, CDKN1B, CEBPG, CEP57, CHAC1, CLC, CLEC2B, CLOCK, CNIH4, COBLL1, COL4A5, COLEC12, CPE, CRABP2, CREB3L2, CSGALNACT1, CTSC, CXADR, CXCL14,
CYCS, CYP4B1, DACH1, DCAF7, DCLRE1C, DDX39A, DDX42, DEFA4, DEGS1, DENND1B, DLG5, DNAJA1, DNAJB9, DOCK4, DPT, EEF1A2, EIF1AX, EIF3J, EIF5, EPCAM, ESPL1, FABP5, FABP6, FHL1, FICD,
FKBP11, G0S2, GDI2, GNAS, GOLM1, GPC3, GPM6B, GULP1, HELLS, HERPUD1, HLA-DQA1, HNRNPAB, HOXD1, HSP90B1, HSPA5, HSPA6, HTATIP2, IDE, IDH2, IFI27, IFIT1, JPT1, KAZN, KCTD12, KIF20A,
KIF5C, KRT15, KRT19, LGALS1, LGALS3, LIMCH1, LIMS1, LMO4, LPL, LYZ, MAF, MAPK13, MAPK6, MECOM, MERTK, MFAP4, MGP, MMP10, MMP3, MRPL17, MX1, MXI1, MXRA5, MXRA8, MYO6,
NCAM1, NFATC3, NHERF1, NOL3, NOLC1, NPEPL1, NUDT4, NVL, NXN, OAT, P4HB, PALMD, PARP2, PCOLCE2, PCSK1N, PCSK5, PDCD4, PDE10A, PDGFRA, PDZK1IP1, PEG10, PEG3, PGAM1, PHKA1, PIN1,
PITX1, PLAAT3, PLK1, PPFIBP2, PPM1H, PPOX, PPP1R3C, PPP1R9A, PRDX2, PRG2, PRKACB, PRKAR2B, PRUNE2, PSAT1, PSMD11, PTCH1, PTGES3, PTGS1, PTPRN2, RASA4, REG1A, REG3A, RESF1, RHOBTB3, RNASE1,
ROBO1, RRS1, S100A10, S100A11, SARAF, SCAF11, SCD, SCG2, SELENOP, SFPQ, SLC1A4, SLC27A3, SLC35E1, SLC38A1, SLF2, SLN, SMAD1, SMC2, SOBP, SOSTDC1, SOWAHC, SPARCL1, SPINK1, SPINT2, SRPRA,
SRSF1, SST, STK10, STXBP2, SUZ12, SYBU, SYNGR2, SYNM, TACC2, TACSTD2, TCEAL9, TCIM, TECR, TESC, TGFBR3, THBS4, TM9SF3, TMBIM6, TMEM109, TMEM45A, TOB1, TPD52, TPSAB1, TPSB2, TRIP13,
TUFT1, TULP3, TWIST1, TXNDC9, UBE2E3, UCHL1, UCP2, VAMP8, VWA5A, WNK1, XPOT, ZC2HC1A, ZC3HAV1, ZDHHC11, ZDHHC6, ZNF302, ZNF32, ZNF331, ZNF573, ZNF721

Down-regulated or lower (242):
ITIH3, EAF2, PLXNB2, PLAC8, PRDX1, SLC2A6, TLK2, EPHA3, MAGEA6, PPM1F, FTH1, RNF19B, FHIT, SAT1, LGALS3BP, TMEM176A, FGB, NRN1, AKR7A3, S100A9, PXMP2, FBN2, RCAN1, TSEN34, LIPG,
TMEM14A, KMO, VPREB3, BASP1, OLFML2A, VCL, CUTA, PLS3, TNFAIP3, CCN1, PRDX6, ARID4A, TSC22D3, IGFBP4, SALL1, AOC1, IL7, SOCS1, AMIGO2, PLCB4, SLC12A8, TRIM22, RAMP3, AP5M1, TIMM9,
DDAH2, GALNT10, NT5E, DNAJA3, TRIP6, ATN1, ALDH8A1, PMPCB, VSNL1, MFGE8, TRIB2, SCAND1, NPY1R, DPM3, TCF7L1, HOXB6, HLA-DOB, CYP4A11, GNA14, ALDH1A2, LGALS2, EIF2D, SERPINB2, UBL3, ATP13A3,
AHSG, CTSH, C9, SNTB1, ERGIC3, CTSB, LEF1, PEX6, BCAM, TOX3, SPTBN1, MTA1, HS3ST3A1, ANPEP, NID1, DGKD, LST1, PTBP2, NEFM, NAMPT, DENND5A, HOPX, SLC25A11, TIMM13, GBP1,
C1S, FPR1, POLR1D, MPRIP, TFF3, ZNF586, ST6GALNAC2, HP, HNRNPL, MCUB, TPM2, ADCY1, GDI1, UGT2B15, KCNMB1, HSD17B6, LY86, COL5A1, EPS8, CFHR4, SERPINE2, CTNNB1, HMGCS2, ARHGEF10, RUBCNL,
CNIH1, PHACTR1, RHOH, FCGRT, CD200, TFEC, GC, EHD2, FPGS, AGT, NDUFA3, PACSIN2, HOXB2, MRPS27, XYLT1, VEGFC, ADH1C, CCL21, ZBTB18, OXSR1, TCL1A, TMEM158, CA2, MME, FOSB,
MYB, SYNGR3, TRAF3IP2, SLC17A3, VCAM1, ENPP1, TP53BP2, ERBB2, PPP2R5E, CDKN1A, IPO5, ARG1, SORBS3, CP, PSMD2, ALCAM, OPN3, CLMN, MYH10, CYP2C9, EPHA4, LRRC17, S100A8, TMEM131L, IDO1,
KDM5D, CLASRP, INSIG1, FOXO1, CYFIP1, CLIC3, AREG, VAMP1, CDC20, VAV3, CHST15, RERE, AGRN, TIPARP, ASMTL, RAMP1, MUC5B, FAP, APOLD1, CDK14, MET, EIF1AY, TNFSF4, WFDC2, ESD,
AQP1, C4BPA, RASGRP2, RAP1GAP2, CR2, PLSCR3, KIFAP3, DIPK1A, HDAC1, FLOT1, RPS4Y1, VPREB1, RAP1GAP, TCTA, TLR2, CRISPLD2, SLC15A2, TSC22D2, DDX3Y, AOX1, ERLIN2, SF3B3, PHLDA2, KLF2, IPCEF1,
TGFB1I1, DPYS, KLHL24, MAGEA3, ACOT9, RPS5, CEACAM5, MXRA7, CLIP3, F9, FGG, SMAGP, MARCKSL1, GCH1, BCL6, TMEM176B, CIAPIN1
